Organism: Homo sapiens
Source: Enrichr library MCF7 Perturbations from GEO
Set type: genes differentially expressed in MCF7 cells after a perturbation
Resource: http://www.ncbi.nlm.nih.gov/geo/

Up-regulated or higher (273):
A4GALT ACTRT3 ADAMTS19 ADCY9 AEN ALDH18A1 ALKBH2 AMER1 AMZ1 ANKS3 ANXA9 APOE ARID5A ASPHD1 AXIN1 B4GALT1 BDKRB2 BOP1 BYSL C1QTNF6 C6orf141 CA12 CACNA1E CBFA2T3 CCDC85B
CCDC86 CCN1 CCN5 CCND1 CCNJ CDC42EP2 CISH CLCN2 COA7 CXCL12 CXXC5 CYP26A1 DDX21 DHX37 DKFZP586B0319 DSCAM DUS1L DUSP1 DUSP2 DYNC1H1 EDN1 EGR1 EGR3 ELF3 ELL3
EN2 EPS15L1 FABP5 FAM216A FHOD1 FJX1 FLJ11710 FOS FOSB FOXC1 FOXN2 G3BP1 GADD45B GAL GDF15 GEMIN4 GEMIN5 GEMIN6 GFOD1 GFRA1 GLA GMPS GNB1L GNL2 GOLIM4
GPR68 GREB1 GTPBP3 H1-3 H19 H2AC19 H2AC7 H2AC8 H3C14 HES1 HIVEP3 HLA-DRB5 HOXA5 HPDL HRK HSPB8 HYAL2 ID1 IER3 IER5L IFITM10 IGF2R IGFBP4 IL27 INAFM2
INO80E INSYN1 IRF2BP2 IRS1 ISYNA1 ITPRIP JUN KAZN KCNK5 KCNQ1OT1 KIAA0485 KIF20A KRI1 KRT15 KRT8 KRT8P41 LCE1C LCE2D LOC102546299 LOC284570 LOC649294 LOC728323 LOXL1 LRFN4 LRG1
LSR LTBR LTV1 LYAR LYPD1 MACROH2A2 MAFA MAG MERTK METTL1 MEX3A MID1IP1 MMP17 MRM1 MRM3 MSMB MSX2P1 MUCL1 MYB MYBBP1A MYC NACC2 NBPF22P NEUROG3 NFKBIL1
NHERF1 NKD2 NLE1 NMRK1 NOL8 NOLC1 NOP16 NOP2 NOP58 NXT1 OGFOD1 PCDHA1 PDCD2L PELP1 PITX1 PLA2G10 PLAAT3 PLEKHN1 PLK3 PLOD2 PM20D2 PMM2 POLR1B POLR1G PPAN
PPM1K PPRC1 PRKCD PRMT2IP PROCR PRPF39 PRR7 PRSS36 PTH2 PTRH2 PUS1 PWP2 PYCR3 RAB37 RARA RGS16 RHBDF2 RHOBTB1 RILPL1 RIOX1 RPP25 RPS6KA2 RRAS RRBP1 RRP1
RRP12 RRP1B RRP9 RRS1 RTKN S100A14 S100A4 SAMD11 SBNO2 SCO2 SCRT2 SEMA3B SFSWAP SGK1 SGK3 SH2B2 SIGLEC15 SIX1 SLC12A4 SLC19A1 SLC22A5 SLC25A19 SLC25A22 SLC35C1 SLC38A12
SLC52A2 SLC7A5 SMTNL2 SNAI1 SNAPC4 SNHG15 SNORA70 SNORD22 SRGAP1 STC2 SUSD3 SYNDIG1 SYNGR4 TACC3 TGFBI TIGD5 TIMM44 TMCO6 TMEM102 TMEM184A TMPRSS4 TNFAIP2 TNFRSF10A TNFRSF1A TRIM47
TRMT1 TSEN2 TSKU TWNK UBIAD1 UCA1 UCK2 URB2 USP35 UST UTP20 VIPAS39 VMP1 WDR3 WDR43 WDR74 WWP1 YBX3 YDJC YRDC ZDHHC5 ZFP36 ZPR1

Down-regulated or lower (327):
LAP3, TMEM59, SCOC, PODXL, RRM2, HDHD2, SLC30A9, PGBD3, IDI1, CRNDE, UNG, MRFAP1, BNIP3, C1GALT1C1, PDP1, DUBR, INSIG2, HIKESHI, TM2D3, NDUFAB1, PWWP3B, CAB39, TSC22D1, UBXN2A, CRYM,
TRIQK, LIMA1, SLC71A1, TXNRD1, WDSUB1, TM9SF2, DLD, DPM1, ARLN, GCNT1, COPS4, PJA1, TM2D1, CISD2, GLCE, HMOX1, ERP27, METTL2A, RNF43, COMMD8, SALL2, PKIA, CDC50A, PSMD10, RAB1A,
RTL6, DLST, PSMA2, PI4K2B, ACTR6, ZDHHC4, ZFAND1, RAD51, RPL21, RHOA, SEC23B, CKS1B, UBE2G1, KLHDC2, CAV2, PTPN12, SACK1B, BRINP3, PPM1D, RNF111, ARL6IP6, SDHC, CLDN4, TXNDC9, SYPL1,
NPTN, PHOSPHO2, TMEM50B, C1D, NXT2, KIF2A, MGAT4A, RIMS3, NCAM2, ATP8B5P, GPN3, ADAM9, GRB14, LINC01106, ABCG2, SMIM14, GABARAPL2, MAGEH1, NDUFB5, HBP1, PNRC1, GALNT1, EIF1B, MAPK9, GLMN,
ACBD3, PARL, ZNF112, RELL1, RAP1A, SPTSSB, TYMS, DDIT4L, ZFAND6, ATXN1, PEX2, MIR29B2CHG, KIFAP3, OAT, BARD1, WHR1, SLIT1, DAZAP2, ING3, ATP5F1B, PCMT1, GSKIP, PCNP, SIAH1, UNC50,
ERGIC3, SGMS1, RCHY1, PTPN13, AKTIP, IMPA1, DEK, ACTG2, CREBRF, TCEAL3, LYSET, BCAS2, LMBRD1, CCNG2, ECT2, PLEKHF2, NDUFS2, FTHL17, ETF1, DENR, CYB5R4, VBP1, EED, PGM2, PPP2CB,
ZNF572, PSAP, PJA2, NDUFB6, ABHD17C, ACKR3, TGFB3, EI24, BCKDHB, PRKAR1A, DYNC2LI1, KITLG, YIPF5, TCEAL6, TMEM64, TMED2, FAM241A, FERMT2, MAT2B, RPL39L, SMIM20, KDM6A, LYPLA1, RASA1, ETFA,
HOPX, MAD2L1, WASHC5, PPARG, ANKMY2, B3GNT2, C11orf96, ATOSA, CSNK1A1L, TNFRSF11B, CHPT1, CHCHD3, TSPYL4, MICU2, ACTR10, MAL2, PPP1R3C, SOX2, PLPP3, GGH, SLC25A4, OTUD1, GBE1, OSER1, RAD51AP1,
ZNF185, FAM161B, MEGF9, PCAT7, FSTL5, VPS26A, CLDN7, PITX2, PPM1B, CD9, FBXO4, RAB27B, AGR2, TMBIM4, GPR160, PLGRKT, SERINC3, SRP9, TNKS2, MPC2, MMADHC, SOCS2, TMEM14A, TMEM128, DCPH1,
SELENOT, BTBD1, DCTPP1, TM7SF3, ARHGAP12, TCEAL1, ITGAE, HAT1, PTGR1, MFAP1, APIP, TFRC, B2M, FAM171B, HSPA8, CAPZA2, FUNDC1, TSPAN13, MTDH, PDCD10, TVP23C, OTUD6B-AS1, ABCC5, MAOA, COMMD10,
SESN1, PGK1, ITGB1, CENPH, FBXL3, NFIL3, USP1, METTL18, TVP23B, COXFA4, TMEM35B, GPC4, NQO1, CHTF8, PLSCR1, RBM23, SKIC8, FDPSP2, ITFG1, CRADD, FAM3B, RAI2, PAFAH1B1, DIP2C, MARCKS,
TCEAL5, MTCH1, SERP1, JAG1, PTPRK, SLC35B3, LAPTM4B, SEL1L3, TRAPPC3, PBK, SARAF, RBM7, HERPUD1, GCHFR, HNRNPH3, RBM3, MMGT1, LOC100129831, CDKN1B, TMEM14B, GNAI3, ARNT2, ESCO2, DSTN, MYCBP,
PPP2R3C, PAIP2, MOB4, FAM3C, SLC25A5, SLC39A6, TBC1D9, FLJ43681, CCNC, GMNN, PMP22, UBA5, ERLEC1, PIGF, CCNG1, STYXL1, ATP6V1B2, DEPP1, GCOM1, GPATCH2, IL1R1, BACH1, PIGX, CEP15, BORCS7,
HEY1, MORF4L1

Gene list: estradiol GSE26259 mcf7:323
Study: GSE26259
